Organism: Mus musculus
Source: Enrichr library Gene Perturbations from GEO
Set type: genes differentially expressed after knockdown, knockout, mutation or overexpression of the named gene
Resource: http://www.ncbi.nlm.nih.gov/geo/

Up-regulated or higher (315):
Acly, Aebp1, Agt, AIM1, Aimp2, Akirin2, Alad, Anapc11, Anp32b, Anxa1, Anxa2, Anxa4, Anxa5, Ap2m1, Apex1, Apod, Apoe, Arf4, Arf5, Arhgdia, Arl6ip1, Asah1, Asns, Atf4, Atf5,
Atp5f1a, Atp5f1c, Atp5f1e, Atp5mk, Atp5pf, Atp5po, Atp6v0c, Atp6v0e, Atp6v1g1, B2m, Bdnf, Bsg, Btf3, Bud31, C1qtnf12, C1qtnf3, C4a, Calm1, Calu, Cavin3, Ccl2, Ccl7, Ccl9, Cdkn1c, Cebpd,
Cfl1, Chd4, Clta, Cltc, Cnbp, Col6a2, Col8a1, Colgalt1, Cops6, Cox7c, Crabp1, Crip1, Csrp2, Cstb, Ctsl, Cxcl10, Cxcl12, Cyp1b1, Cyp51, Dbi, Dbnl, Dctn5, Dlk1, Dnaaf10, Dpt,
Dscaml1, Dusp1, Dynlt1a, Eef1d, Efnb2, Eif1, Eif1a, Eif3d, Eif3k, Eif4a3, Elob, Esd, Fasn, Fbln2, Fcf1, Fdft1, Fdps, Fhl2, Gabarap, Gapdh, Gars1, Gas5, Gbp2b, Gbp7, Gfer,
Glmp, Glrx3, Gm15772, Gps1, Grina, Gsn, Gsto1, Gstp1, Gtf2f2, H2-D1, H2-K1, H2-K2, H2-L, H2-Q2, H2-Q7, H2-T22, H2bc4, H3f3b, Hat1, Hcfc1r1, Hif1a, Higd2a, Hint1, Hmgcs1, Hmgn1,
Hmox1, Hsd17b12, Hsp90aa1, Hspa8, Hspa9, Hspe1, Dap, Idi1, Ifi211, Ifi27l2a, Ifi35, Ifit1, Ifitm3, Igf2bp2, Imp3, Igtp, Iigp1, Irgm2, Isg15, Isg20, Jpt1, Ldha, Lgals1, Lgals3, Lgals3bp,
Lgals9, Litaf, Lmo4, LOC100504882, Lsm2, Lxn, Ly6a, Ly6e, Mcm7, Meg3, Mgp, Mgst1, Mrpl18, Mrpl52, Mrps24, Msmo1, Mt1, Mt2, Myadm, Drg1, Ndufa11, Ndufa7, Ndufa9, Ndufs2, Ndufv1,
Nelfe, Nherf1, Nnmt, Npc2, Npm1, Nucleolin, Nudt9, Nup88, Nupr1, Ociad1, Ogn, Osmr, Pcbp2, Pcna, Pcyt2, Pdhb, Pgam1, Plac8, Plin2, Pnp, Polr2f, Polr2g, Ppia, Ppp4c, Prdx1,
Prkar1a, Pkd2, Prmt1, Prr13, Psat1, Psma2, Psma3, Psma7, Psmb10, Psmb3, Psmb6, Psmb7, Psmb8, Psmb9, Psmc6, Psmd4, Psmd7, Psme1, Psme2, Ptgis, Ptms, Rab34, Rac1, Rack1, Ran,
Ranbp1, Rbp1, Rnase4, Rnaset2a, Rpa1, Rpl10a, Rpl13a, Rpl18, Rpl19, Rpl23a, Rpl39l, Rpl6, Rpl8, Rps10, Rps18-ps6, Rps19, Rps23, Rps5, Rps7, S100a6, Scd1, Scd2, Scpep1, Scx, Sdc4,
Sdhd, Sec13, Septin9, Serpinb6a, Serpinf1, Serping1, Serpinh1, Sgk1, Spp1, Slc25a1, Sncg, Snhg6, Snrpd2, Snx9, Xdh, Sp1, Sprr1a, Sptlc2, Sqle, Sqstm1, Srebf1, Srsf2, Ssrp1, Stoml2, Tap1,
Tapbp, Tgfbi, Tgtp1, Thbs2, Tk1, Tmem160, Tmem223, Tmod3, Tmsb10, Tpi1, Traf4, Tram1, Trappc1, Trim28, Trp53, Tspo, Tuba1b, Tubg1, Twist1, Twist2, Txndc5, Txnl4a, Ubb, Ugt1a10, Uqcc2,
Uqcr10, Uqcrb, Uqcrc2, Uqcrq, Urm1, Use1, Usp18, Vamp8, Vps72, Wdr81, Yipf4, Ywhaz, Zfp385a, Zic1, Zwint

Down-regulated or lower (285):
Morf4l1 Rps2 Dhrsx S100a10 Igf2 Cyb5r3 Pcolce Laptm4a Top1 Actb Pik3r2 Tmem176a Gnb1 Rasa4 Lox Timp3 Rab9 Ctdsp2 Ifi27 F2r Man2a1 Ubl3 Slc38a4 Ube2r2 Col4a1
Msrb1 Tnpo2 Crtap Pgk1 Tmed3 Cd99 Rpl34 Ccn3 Mpp1 Mest Rps6 Trpc4ap Rdx Rplp1 Lsp1 Ogfr Rps4x Tnni1 Jund Col4a2 Nono St3gal1 Arhgef25 Xist Dkk3
Myl1 Armcx2 Tagln Cfap68 Manf Tnnc1 Abcd3 Morf4l2 S100a11 Hmgb3 Ypel3 Ssr2 Tmsb4x Phka2 Tuba1a Tmem165 Six2 Serinc3 Bpnt2 Ndufb11 Snai2 Psap Rpl28 Cav1 Actc1
Ctrb1 Cnn2 Ssr3 Dag1 Penk Rnf141 Emd Col5a2 Pltp Tuba1c Ski Cst3 Macf1 Gm11847 Rxrb Surf4 Gm10845 Gnb2 Cxcl5 Ptn Gnas Atp1b3 Rpl3 Svil Col3a1
Rpl10 Tle5 A4galt Maged2 Htra1 Ahnak Gja1 Arl2bp Map1lc3a Ptma Tnnt2 Sprr2i Eef2 Ugdh Pdha1 Selenbp2 Cbx6 Prkacb Pdk3 Itm2a Col6a3 Rspo2 Rpl37a Krtcap2 Vcan
Sec23a Cdc16 Dcn Tspan6 Herc1 Gas1 Foxo4 Thbs1 Sparc Adm Plpp3 Rpl27a Tmem119 Rpl7 Eef1a1 Nedd4 Plp2 Myog Lmna Mprip Elovl5 Lrp1 Papss1 Lpl Tpst1
Tmpo Ifi30 Maged1 Mfge8 Sparcl1 Fkbp11 Copb2 Uqcrh Hmgn2-ps1 Ubc Oxct1 Sec61a1 Gnai3 Rps26 Col1a2 Gnai2 App Gas2 Tcf12 Plxnb2 Ergic3 Shox2 Tmem176b Ybx1 Polr2m
F3 Nid2 Hsp90b1 Ddx17 Fst Marcks Rbbp7 Rps3a1 Capn6 Mxd4 Ostc Rpl37 Timm17b Acta1 Rps27rt Prdx4 Gstm1 Islr Itgb1 Pdlim1 Twsg1 Igfbp6 Nelfa Add1 Ahcyl1
Akr1a1 Ly6c1 Sod1 Ankrd1 Cacnb3 Cbfb Rpl5 Calml4 Csde1 Sar1a Actg1 Sptbn1 Cnpy2 Galnt2 Rabac1 Anapc5 Gas6 Tpm1 H1f0 Cdc20 Rpl41 Ppib Erdr1x Cpe Pten
Inpp4a Tcirg1 Sfrp2 Gpc4 Anapc4 Rcn1 Cdkn2a Rpsa-ps10 Acta2 Ppl Angptl2 Hopx Gaa Lpp Naga S100a4 Il6st S100a13 Col5a1 Cog6 H19 Nrep Rpl13 Gltp Fstl1
Arhgdib Vbp1 Nipsnap2 Nrp1 Tceal9 Ndufb5 Tff1 Ckap2 Vcam1 Glg1 Nbl1 Rbpms Lum Col1a1 Kdelr1 Med12 Bgn Tpt1 Rps15a Pttg1 Pcbp1 Ccna2 Acadm Gm10221 Raly
Lamp1 Sgce Ephx1 Adh1 Eif2s3x Rplp0 Ppic Vegfd Mrfap1 Kdelr3

Set: IRS4 KO mouse GSE2556 sample 333
Study: GSE2556
